ar 21330406 lncap lof human gpl570 gds4113
Homo sapiens, Enrichr library TF-LOF Expression from GEO

Study: GDS4113
Set type: genes differentially expressed after knockdown, knockout, mutation or overexpression of the named gene
Resource: http://www.ncbi.nlm.nih.gov/geo/

Up-regulated or higher (1105):
1554372_AT, 217653_X_AT, 222275_AT, 228275_AT, 229757_AT, 230655_AT, 236197_AT, 239926_AT, 240829_AT, 241529_AT, 242270_AT, 242593_AT, 243910_X_AT, AA478537, AA766814, AA938184, AAK1, ABCA5, ABCC4, ABHD12, ABHD14A, ABLIM1, ACOT7, ACTMAP, ACTR10,
ACTR3, ACVR1, ACVR1C, ADAM1A, ADAM2, ADAM22, ADAMTS1, ADD2, ADD3, ADGRG6, ADGRL1, ADH5, ADI1, ADM5, AF088024, AF132204, AF219140, AFF4, AGA, AHCYL2, AI057305, AI090764, AI129941, AI174988, AI355441,
AI364876, AI458208, AI580142, AI611074, AI672356, AI674915, AI690169, AI693193, AI697792, AI702480, AI743880, AI810266, AI962779, AK022803, AK024243, AK026738, AK056973, AK4, AKAP1, AKR1C1, AL050136, AL117451, AL157496, ALAS1, ALDH3A2,
ALDH9A1, ALOX15, ALS2, AMD1, AMMECR1, ANAPC10, ANAPC5, ANK3, ANKHD1-EIF4EBP3, ANKRD11, ANLN, ANO10, ANP32B, ANXA1, ANXA7, AP1G1, AP2S1, APBB2, APRT, AQP3, AR, ARFGEF3, ARG2, ARHGAP33, ARHGAP45,
ARHGEF12, ARHGEF2, ARHGEF9, ARID2, ARL6IP1, ARL8A, ARL8B, ARMC8, ARMC9, ARMCX3, ASH1L, ASPM, ATF3, ATG5, ATP11B, ATP1B3, ATP2B1, ATP5F1B, ATP5F1E, ATP6V0E1, ATP6V0E2, ATP8A1, ATP8B3, ATP9B, ATXN1L,
AU155361, AUH, AV756026, AW001036, AW138815, AW242820, AW452384, AW516665, B2M, BAIAP2L1, BBLN, BBX, BC002811, BC015237, BC027323, BC035759, BC036404, BC040700, BC041470, BC041963, BCAP29, BCHE, BCL2L11, BE891071, BE893995,
BEND4, BF116042, BF445031, BF515485, BF940010, BIN1, BIRC3, BMP3, BMX, BNIP3, BNIPL, BOD1, BPNT2, BRWD3, BSND, BST2, BTBD7, BTN2A1, BUB1, BUB1B, BUB3, C11ORF48, C11orf52, C11orf71, C12orf42,
C14orf119, C16orf89, C19orf48P, C1RL, C21orf58, C21orf91, C2orf68, C2orf80, C3, C6orf52, C9orf40, CA9, CACFD1, CADPS2, CALM1, CALML4, CAMK1, CAND1, CAPRIN1, CAPZB, CARMIL1, CASP3, CC2D2A, CCAR2, CCDC47,
CCDC57, CCDC59, CCDC78, CCN3, CCNA2, CCNB2, CCNL1, CD274, CD46, CD47, CDC14B, CDC27, CDK1, CDK16, CDKN1A, CDT1, CEL, CENPA, CENPE, CENPH, CENPI, CENPV, CEP55, CEP57, CEP68,
CERS5, CERS6, CFAP251, CFB, CFDP1, CIAPIN1, CIZ1, CKAP2, CLIC1, CLIC4, CLK2, CLPX, CLU, CMC2, CNOT6L, CNTN4, COBLL1, COL1A1, COPA, COPB2, COPS2, COQ2, CORO1B, CORO1C, COX16,
COX4I1, COX7A2, CPNE3, CRACD, CREBL2, CREM, CRIPAK, CRISPLD1, CRLS1, CRTAP, CRYBG1, CSNK1A1, CSPP1, CSTF3, CTBP2, CTNNA1, CTSB, CTSS, CTTN, CUEDC2, CUL4B, CUL5, CX3CR1, CXADR, CXCL10,
CXCL11, CXCL16, CXCR4, CYB561A3, CYCS, CYFIP2, CYP39A1, DAAM1, DAG1, DBI, DCAF6, DCUN1D1, DDC, DDHD2, DDIAS, DDIT4L, DDR1, DDX21, DDX60, DEPDC1, DEPDC1B, DESI2, DHX36, DHX38, DHX58,
DIAPH3, DICER1, DIO1, DIPK1A, DIPK1B, DLEU1, DLGAP4, DNAJB4, DNAJC1, DNAJC4, DNASE2B, DNM1L, DPYSL2, DTL, DTYMK, DUSP1, DUSP16, DUSP3, DXO, DYNC1H1, DYNLRB1, EBF2, EBNA1BP2, EFCAB14, EFS,
EIF2AK1, EIF4E2, EIF4EBP1, EIF4EBP2, EIF5B, ELOA, EMB, EMBP1, EME2, ENC1, ENTPD7, EPB41L4A, EPB41L4A-AS1, EPB41L4B, EPB41L5, EPCIP, EPHB4, EPRS1, ERBIN, ERFE, ERP44, ESCO2, ESPL1, ETFA, ETNK1,
ETV1, EXOC2, EXOC7, F8, FAM111A, FAM120A, FAM168A, FAM171A1, FAM199X, FAM204A, FAM216A, FAM226B, FAM241A, FANCD2, FANCF, FAR1, FAS, FASTKD2, FASTKD4, FBL, FBXO21, FBXO7, FBXW9, FEN1, FLNB,
FMC1, FN1, FOSL2, FOXM1, FOXN3-AS1, FOXO3, FRMD6, FRY, FTH1P5, FZD3, G2E3, GABARAPL1, GADD45B, GAK, GALK2, GANAB, GARRE1, GART, GASK1B, GBP1, GBP3, GCSHP5, GDPD1, GFM1, GFM2,
GINS1, GINS2, GLRX5, GM2A, GMFB, GNA11, GNAS, GNPTAB, GNRHR, GNS, GOLGA6L9, GORASP2, GPATCH2, GPHRB, GPNMB, GPR107, GPR137C, GPRIN2, GRAMD2B, GRB10, GRIA3, GSK3B, GTF2F1, GTF2H1, GTF2H2B,
GTF3A, GTPBP1, GTSE1, GTSE1-DT, GULP1, H18218, H2BC12L, H2BC4, H2BC5, H2BC7, H2BC9, H4C3, H98113, HAUS2, HBS1L, HDDC2, HDDC3, HDGFL3, HERC5, HERC6, HERPUD1, HEXIM1, HEY1, HILPDA, HIP1,
HIPK2, HK2, HLA-C, HLA-G, HMGB2, HMGCS2, HMMR, HNMT, HNRNPA1P33, HNRNPD, HOMER2, HOXC6, HSF2, HTN1, HUS1, ID2, IER5, IFI44, IFI6, IFIT1, IFIT2, IFIT3, IFNGR1, IFNL3, IFT88,
IGH, IL1RN, ILF2, IMMT, IPO5, IPO7, IRAK3, IRF2BPL, ISCA1, ISCA2, ISCU, ISG15, ISG20, ITGB1, ITGBL1, ITPR2, IVNS1ABP, JPT2, KCNK1, KCNN2, KDM3B, KDM6A, KIAA1143, KIF15, KIF20A,
KIF23, KIF4A, KIF5B, KLF11, KLF4, KLF6, KLHDC10, KLHDC8B, KLHL12, KLHL28, KLHL5, KLK2, KLK3, KNL1, LACTB, LAD1, LAMC1, LAMP2, LAMTOR1, LARGE1, LCOR, LDHB, LDLR, LEAP2, LEPR,
LGALS3BP, LGALS8, LHFPL6, LIAS, LIG3, LIMCH1, LINC00161, LINC00963, LLGL2, LLPH, LMOD3, LNPK, LOC100131541, LOC100505656, LOC100505712, LOC100505797, LOC100505937, LOC100506274, LOC100506325, LOC100507246, LOC100507395, LOC100507455, LOC283508, LOC283788, LOC550643,
LOC728855, LOC730631, LRATD1, LRP11, LRPAP1, LRRFIP2, LSM14A, LSM5, LTAP1, LTBR, LTN1, LYPLA2, LYPLAL1, LYSMD3, M6PR, MAD2L1, MAGEA2B, MALT1, MAN1A2, MAN2A1, MANEA, MAOA, MAP1B, MAP2K1, MAP3K13,
MAP3K14, MAP3K2, MAPK6, MAPKAP1, MAPRE1, MARCKS, MBNL2, MCCC1, MCCC2, MCL1, MCM5, MCMBP, MCUR1, MELK, MEST, MET, MGAT4B, MGST1, MIB2, MIEF1, MIER3, MIR186, MKI67, MLLT6, MME,
MMP16, MNS1, MOAP1, MOB1A, MON2, MORF4L2, MOSPD2, MPI, MPP2, MRPL1, MRPS10, MRPS28, MSL1, MSL3, MSRB3, MT1X, MT2A, MTCH1, MTF2, MTIF2, MTMR3, MTMR6, MTO1, MVB12A, MYC,
MYL12B, MYL6, MYL6B, MYLIP, MYNN, MYO19, N36762, NADK2, NALF2, NAPEPLD, NAT1, NAV1, NCAPG, NCOA1, NCOA3, NDC80, NDFIP1, NDN, NDRG3, NDUFAF1, NDUFAF2, NDUFS1, NDUFS2, NEK6, NETO1,
NFKBIL1, NFYB, NHEJ1, NHLRC2, NIFK, NLRP14, NMI, NM_024735, NOA1, NOL7, NOLC1, NOP9, NOS1, NPC1, NPM1, NPM3, NQO1, NR2C1, NRBF2, NRDC, NUCB2, NUCKS1, NUDT4, NUDT5, NUP58,
NUP62, NUSAP1, NXF2B, OASL, ODAD4, OFD1, OGA, OLA1, ORC5, OSBP, OSBPL3, P4HA2, PAAF1, PABIR2, PACRGL, PAF1, PAFAH1B1, PAIP1, PAN2, PAPOLG, PARD6A, PBK, PCBP2, PCGF5, PCLAF,
PCNP, PDE12, PDIA3, PDXP, PEX13, PEX26, PEX5, PGRMC2, PIAS4, PIGG, PIGM, PIGW, PIK3R3, PIN4, PIP4K2C, PIP4P1, PITRM1, PKIB, PLAUR, PLCB4, PLEKHF2, PLEKHH1, PLGRKT, PLPP2, PLPP3,
PLSCR3, PLXNB2, POC1A, POC1B, POGLUT1, POLA2, POLR1E, POLR2C, POLR2G, POMGNT1, POMP, POMZP3, PPARD, PPFIA2, PPIA, PPME1, PPOX, PPP1CB, PPP1R15B, PPP1R35, PPP1R3B, PPP1R7, PPP2R2C, PPP4R3B, PPP6C,
PPP6R3, PPT1, PPTC7, PRC1, PRDM10, PRICKLE3, PRKAA1, PRKACB, PRMT5, PROCR, PRPF38A, PRPF4, PRR11, PRR5-ARHGAP8, PRSS1, PRUNE2, PSMB1, PSMB10, PSMC2, PSMD12, PSME3IP1, PTEN, PTENP1, PTGFRN, PTP4A1,
PTPN12, PTPN2, PTPRG, PTPRJ, PTPRM, PTTG1, PURA, PUSL1, QSOX2, R52692, RAB10, RAB21, RAB25, RAB27A, RAB27B, RAB28, RAB2A, RAB39B, RAB40B, RABEP1, RABL3, RACGAP1, RAD17, RAD23B, RALGDS,
RANBP1, RBM4, RCC2, RCL1, RECQL, REEP5, REG1B, RETREG2, RFK, RFNG, RFX7, RGL2, RGPD6, RHBDF1, RHPN2, RICTOR, RIGI, RILPL1, RIMBP2, RIPOR1, RITA1, RNASEH2A, RNF13, RNF130, RNF149,
RNF150, RNF220, RNF41, RNFT2, RO60, RPH3AL, RPS6KB1, RPS6KB2, RPS6KC1, RRAS, RRBP1, RRM1, RRM2, RSAD2, RSBN1, RSKR, RTN4IP1, RUMY1, RXYLT1, S100A7A, S100A8, SACK1D, SAMD13, SAMD9, SAP30BP,
SAR1A, SAR1B, SARS1, SCAMP3, SCD5, SCRN3, SCYL3, SDC1, SDC2, SDC4, SDHAF2, SDR39U1, SEC11A, SEC23A, SEC31A, SELENOH, SENP5, SEPTIN3, SEPTIN8, SERINC5, SERTAD2, SET, SEZ6L2, SF3B1, SFXN4,
SGK1, SHB, SHC1, SHCBP1, SIGIRR, SKIC8, SKP1, SLC11A2, SLC12A2, SLC19A1, SLC1A2, SLC20A1, SLC27A5, SLC31A2, SLC33A2, SLC35A4, SLC35B4, SLC38A1, SLC38A11, SLC39A6, SLC44A1, SLC48A1, SLC52A2, SLC71A2, SLC7A1,
SLC9A1, SLC9D1, SLFN5, SMAD5, SMAD9, SMC4, SMCO4, SMG8, SMKR1, SMU1, SNAP23, SNHG1, SNHG17, SNRPD1, SNTB2, SNURF, SORD, SORL1, SOS1, SPDL1, SPIN1, SPPL2A, SRP19, SRP54, SRRT,
SS18, SSH1, SSR1, SSRP1, SSX2IP, ST13, ST6GALNAC4, ST7, STAG3L4, STAT1, STMP1, STN1, STOML2, STON1, STX3, STXBP6, SUB1, SUGT1, SUMO1, SUSD4, SVIP, SWAP70, SYAP1, SYCE3, SYNJ1,
SYNJ2BP, T92265, TAF15, TAF5, TAF7, TAP2, TARP, TAX1BP3, TBC1D1, TBC1D24, TBL1X, TCAF1, TCEAL4, TCF19, TCTN1, TDRD7, TENT5A, TERF2, TESMIN, TFAM, TFIP11, TFPI, TIA1, TIMCC, TIMM23,
TK1, TK2, TLCD5, TLK2, TLN1, TM7SF2, TMBIM1, TMEM116, TMEM120B, TMEM144, TMEM147, TMEM167A, TMEM185B, TMEM192, TMEM223, TMEM39A, TMEM41A, TMEM63A, TMEM67, TMEM97, TMEM9B, TMSB15A, TMSB4XP8, TNFRSF1A, TNFRSF21,
TNFSF10, TOP2A, TOR1AIP1, TOX3, TP53TG1, TP53TG3B, TPCN1, TPRA1, TPX2, TRA2A, TRAF4, TRERF1, TREX1, TRIM38, TRIM64EP, TRIP13, TRMT1, TSG101, TTC6, TTL, TTLL12, TTLL5, TUBA1B, TUBB, TUBB2A,
TUT7, TVP23B, TXN, TXN2, TXNDC12, TXNIP, TYMS, UBA7, UBAC2, UBE2J1, UBE2J2, UBE2L3, UBE3B, UGT2B17, UGT2B28, UHRF1, UNC13B, UQCC1, USF1, USP46, USP6NL, USP7, UTP4, UTRN, VAMP1,
VDAC2, VEZT, VLDLR, VMA12, VPS26A, VTA1, VTI1A, VTI1B, VWDE, WASF1, WBP4, WDR37, WDR73, WNT7A, WRAP53, WWC3, WWP1, XAF1, XPNPEP3, XPO5, XRCC3, XRCC5, XRN2, YIPF3, YME1L1,
YWHAZ, ZBTB25, ZBTB4, ZBTB7B, ZC3HAV1, ZCCHC14, ZCCHC17, ZDHHC7, ZFAND3, ZFAND5, ZFP90, ZFY, ZMPSTE24, ZMYND8, ZNF141, ZNF207, ZNF239, ZNF248, ZNF268, ZNF280D, ZNF350, ZNF362, ZNF596, ZNF641, ZNF652,
ZNF667, ZNF667-AS1, ZNF681, ZNF827, ZNFX1

Down-regulated or lower (15):
- 234468_AT
- 241352_AT
- AI498610
- AL833074
- AW293519
- BC040568
- GAL3ST1 (galactose-3-O-sulfotransferase 1)
- KLF12 (KLF transcription factor 12)
- KLHL14 (kelch like family member 14)
- LINC00304 (long independently transcribed non-coding RNA 304)
- LINC01565 (long independently transcribed non-coding RNA 1565)
- NAV3 (neuron navigator 3)
- NPW (neuropeptide W)
- POU4F3 (POU class 4 homeobox 3)
- RASGRP4 (RAS guanyl releasing protein 4)
